Set: BRD-K56593336_-666_HEPG2_6.0_h_10.0_um
Species: Homo sapiens
Database: Harmonizome dataset LINCS L1000 CMAP Signatures of Differentially Expressed Genes for Small Molecules
Set type: small molecule perturbation
Association: gene-small molecule associations by differential expression of gene following small molecule perturbation
Measurement: gene expression by L1000 assay

Increased expression (63):
1060P11.3, ABCB6, ABHD4, ACAT1, ADAM9, ADM, AKR1B10, AKR1C1, AKR1C2, AKR7A3, BAG3, BTG1, C1QB, C6orf62, CD55, CHIC2, DDIT3, DNAJB1, EIF5A, FOSL1, FOSL2, G6PD, GCLM, GULP1, HBEGF,
HCAR3, HMOX1, HSPA1A, HSPA6, IGF1R, IL1R2, KAT6B, KRT6A, KRT6B, LDLR, LIMCH1, MAPKAPK5, MCL1, ME1, NAMPT, NMRK1, PAN2, PCSK6, RGCC, RIOK3, RPS21, S100A9, SERPINE1, SFN, SLC38A1,
SLC5A3, SLC7A11, SPOCK1, SPRR3, STC1, SULF1, TTN, TXNRD1, VCAN, VEGFA, VNN1, WT1, ZNF395

Decreased expression (55):
- ACTN1 (actinin alpha 1)
- ADH1B (alcohol dehydrogenase 1B (class I), beta polypeptide)
- ADH5 (alcohol dehydrogenase 5 (class III), chi polypeptide)
- AKAP12 (A-kinase anchoring protein 12)
- AMD1 (adenosylmethionine decarboxylase 1)
- ANGPT1 (angiopoietin 1)
- C2CD2 (C2 calcium dependent domain containing 2)
- CCL20 (C-C motif chemokine ligand 20)
- CIAPIN1 (cytokine induced apoptosis inhibitor 1)
- CLMN (calmin)
- COX6B1 (cytochrome c oxidase subunit 6B1)
- CTNNB1 (catenin beta 1)
- DEPTOR (DEP domain containing MTOR interacting protein)
- DMD (dystrophin)
- EIF3K (eukaryotic translation initiation factor 3 subunit K)
- ERBB2 (erb-b2 receptor tyrosine kinase 2)
- FABP7 (fatty acid binding protein 7)
- FXYD5 (FXYD domain containing ion transport regulator 5)
- GRB14 (growth factor receptor bound protein 14)
- HLA-DQA1 (major histocompatibility complex, class II, DQ alpha 1)
- HOXC6 (homeobox C6)
- IFI44L (interferon induced protein 44 like)
- IFITM1 (interferon induced transmembrane protein 1)
- IFITM2 (interferon induced transmembrane protein 2)
- IFITM3 (interferon induced transmembrane protein 3)
- ISG15 (ISG15 ubiquitin like modifier)
- JADE2 (jade family PHD finger 2)
- LAMC1 (laminin subunit gamma 1)
- LEPR (leptin receptor)
- LGALS3 (galectin 3)
- LGR5 (leucine rich repeat containing G protein-coupled receptor 5)
- MAGED1 (MAGE family member D1)
- MDK (midkine)
- MGLL (monoglyceride lipase)
- MID1 (midline 1)
- MMD (monocyte to macrophage differentiation associated)
- MMP7 (matrix metallopeptidase 7)
- MX1 (MX dynamin like GTPase 1)
- NR2F1 (nuclear receptor subfamily 2 group F member 1)
- PDP1 (pyruvate dehydrogenase phosphatase catalytic subunit 1)
- PLAGL1 (PLAG1 like zinc finger 1)
- POLR2I (RNA polymerase II subunit I)
- PRAME (PRAME nuclear receptor transcriptional regulator)
- RUNX1 (RUNX family transcription factor 1)
- RUNX3 (RUNX family transcription factor 3)
- SERPINB9 (serpin family B member 9)
- SPTBN1 (spectrin beta, non-erythrocytic 1)
- SRPX (sushi repeat containing protein X-linked)
- TBCB (tubulin folding cofactor B)
- TGFBR2 (transforming growth factor beta receptor 2)
- TMEM147 (transmembrane protein 147)
- TRIM22 (tripartite motif containing 22)
- TSPYL5 (TSPY like 5)
- WFDC2 (WAP four-disulfide core domain 2)
- ZNF318 (zinc finger protein 318)
